Set: BRD-K43068349_AMG 9810_HCC515_24.0_h_10.0_um
Species: Homo sapiens
Database: Harmonizome dataset LINCS L1000 CMAP Signatures of Differentially Expressed Genes for Small Molecules
Set type: small molecule perturbation
Association: gene-small molecule associations by differential expression of gene following small molecule perturbation
Measurement: gene expression by L1000 assay

Increased expression (109):
1060P11.3, ACTA2, ADAMDEC1, ADM, AQP3, ARG1, ARG2, BANK1, BNIP3, BNIP3L, CA2, CCN1, CCN2, CD24, CD40, CD55, CD93, CDC42EP3, CDC50B, CDH1, CELSR1, CHST15, CLDN8, CP, CRELD2,
CRISP3, CTNND1, CX3CL1, DAP, DAXX, DNAJB2, EHF, ENO2, FAM162A, FBXL12, FCGBP, FGFR2, FZD1, GALC, GJA1, GREM1, GRN, GSDMB, H1-10, H1-2, H2AC6, H2AC8, H2BC5, HK2, HLA-DPA1,
HLA-DRA, HSD17B2, HSPA4, IGFBP3, IGFBP7, ITM2C, JCHAIN, KLF9, LCN2, LOXL2, LPAR2, LTF, LYZ, MAFF, MLPH, MME, MMP9, MSMB, MYOF, MYRF, OLFML2A, OPN3, P4HA1, PCK2, PDE4B,
PDLIM1, PDZK1IP1, PGK1, PITPNC1, PLA2G4A, PLXNB2, PON3, PPP1R3C, PSPH, PTGER4, PTPRK, RAB25, RAI14, RCAN1, RGCC, SCGB1D2, SCGB2A1, SCUBE2, SDC1, SERPINA1, SPAG4, SST, STC1, STS, SUPV3L1,
SYNGR1, TBXA2R, TMEM158, TMEM45A, TMEM47, TMSB15A, TNNT1, TNS3, VEGFA

Decreased expression (34):
- GPATCH8 (G-patch domain containing 8)
- QDPR (quinoid dihydropteridine reductase)
- PCDH9 (protocadherin 9)
- ABCC5 (ATP binding cassette subfamily C member 5)
- AKAP8 (A-kinase anchoring protein 8)
- KCTD12 (potassium channel tetramerization domain containing 12)
- RBM3 (RNA binding motif protein 3)
- CCL18 (C-C motif chemokine ligand 18)
- PAK1 (p21 (RAC1) activated kinase 1)
- AKR1C3 (aldo-keto reductase family 1 member C3)
- CDH2 (cadherin 2)
- RBP1 (retinol binding protein 1)
- ALDH1A1 (aldehyde dehydrogenase 1 family member A1)
- SRSF3 (serine and arginine rich splicing factor 3)
- ASCL1 (achaete-scute family bHLH transcription factor 1)
- NAT1 (N-acetyltransferase 1)
- SPINK2 (serine peptidase inhibitor Kazal type 2)
- CD59 (CD59 molecule (CD59 blood group))
- PSME3 (proteasome activator subunit 3)
- DACH1 (dachshund family transcription factor 1)
- CCL19 (C-C motif chemokine ligand 19)
- GPX3 (glutathione peroxidase 3)
- MTF2 (metal response element binding transcription factor 2)
- ME1 (malic enzyme 1)
- FABP5 (fatty acid binding protein 5)
- MS4A6A (membrane spanning 4-domains A6A)
- AKR1C1 (aldo-keto reductase family 1 member C1)
- AKR1C2 (aldo-keto reductase family 1 member C2)
- PRMT1 (protein arginine methyltransferase 1)
- GSTA4 (glutathione S-transferase alpha 4)
- SPRR3 (small proline rich protein 3)
- LRP8 (LDL receptor related protein 8)
- CCL2 (C-C motif chemokine ligand 2)
- TXNDC9 (thioredoxin domain containing 9)
